Organism: Homo sapiens
Source: Harmonizome dataset Tahoe Therapeutics Tahoe 100M Perturbation Atlas
Set type: drug perturbation
Association: gene-drug perturbation associations by differential expression of gene following drug perturbation
Measurement: gene expression by RNA-seq

Increased expression (100):
- PM20D1 (peptidase M20 domain containing 1)
- BASP1 (brain abundant membrane attached signal protein 1)
- CYP1B1 (cytochrome P450 family 1 subfamily B member 1)
- FGA (fibrinogen alpha chain)
- RPS4Y1 (ribosomal protein S4 Y-linked 1)
- PYGL (glycogen phosphorylase L)
- HDAC9 (histone deacetylase 9)
- CAVIN1 (caveolae associated protein 1)
- LPP (LIM domain containing preferred translocation partner in lipoma)
- RPL37A (ribosomal protein L37a)
- TPM4 (tropomyosin 4)
- SYNE2 (spectrin repeat containing nuclear envelope protein 2)
- TPT1 (tumor protein, translationally-controlled 1)
- IGFBP4 (insulin like growth factor binding protein 4)
- SFTPA2 (surfactant protein A2)
- RPS8 (ribosomal protein S8)
- PTMA (prothymosin alpha)
- KDM3A (lysine demethylase 3A)
- SCD (stearoyl-CoA desaturase)
- HNRNPU (heterogeneous nuclear ribonucleoprotein U)
- RPL4 (ribosomal protein L4)
- PLS3 (plastin 3)
- NTN4 (netrin 4)
- RPS12 (ribosomal protein S12)
- AKAP12 (A-kinase anchoring protein 12)
- IGFBP3 (insulin like growth factor binding protein 3)
- RPS17 (ribosomal protein S17)
- RPS27 (ribosomal protein S27)
- RPL13A (ribosomal protein L13a)
- RPL37 (ribosomal protein L37)
- RPS3 (ribosomal protein S3)
- ZFHX3 (zinc finger homeobox 3)
- KTN1 (kinectin 1)
- SMOC1 (SPARC related modular calcium binding 1)
- MRTFA (myocardin related transcription factor A)
- RASSF8 (Ras association domain family member 8)
- STAT3 (signal transducer and activator of transcription 3)
- RPL3 (ribosomal protein L3)
- RPS29 (ribosomal protein S29)
- SRRM1 (serine and arginine repetitive matrix 1)
- CALR (calreticulin)
- RPL31 (ribosomal protein L31)
- TMSB4X (thymosin beta 4 X-linked)
- KYNU (kynureninase)
- PPP1R15A (protein phosphatase 1 regulatory subunit 15A)
- HNRNPR (heterogeneous nuclear ribonucleoprotein R)
- TNS3 (tensin 3)
- CRIM1 (cysteine rich transmembrane BMP regulator 1)
- LDHA (lactate dehydrogenase A)
- RPS6 (ribosomal protein S6)
- HLA-B (major histocompatibility complex, class I, B)
- SVIL (supervillin)
- STC2 (stanniocalcin 2)
- CTNND1 (catenin delta 1)
- SOX4 (SRY-box transcription factor 4)
- EFNA1 (ephrin A1)
- SERF2 (small EDRK-rich factor 2)
- UBAP2L (ubiquitin associated protein 2 like)
- VCL (vinculin)
- SETD5 (SET domain containing 5)
- LMNA (lamin A/C)
- ANKRD11 (ankyrin repeat domain 11)
- MYOF (myoferlin)
- ELF2 (E74 like ETS transcription factor 2)
- GPX4 (glutathione peroxidase 4)
- ERO1A (endoplasmic reticulum oxidoreductase 1 alpha)
- XRCC6 (X-ray repair cross complementing 6)
- RPL36 (ribosomal protein L36)
- MTHFD1L (methylenetetrahydrofolate dehydrogenase (NADP+ dependent) 1 like)
- CNRIP1 (cannabinoid receptor interacting protein 1)
- DCAF5 (DDB1 and CUL4 associated factor 5)
- LGR4 (leucine rich repeat containing G protein-coupled receptor 4)
- RPL19 (ribosomal protein L19)
- SERINC1 (serine incorporator 1)
- PPP2R5E (protein phosphatase 2 regulatory subunit B'epsilon)
- FAM168A (family with sequence similarity 168 member A)
- EFNA5 (ephrin A5)
- ANXA1 (annexin A1)
- CABLES1 (Cdk5 and Abl enzyme substrate 1)
- MAP4 (microtubule associated protein 4)
- MYH9 (myosin heavy chain 9)
- AHNAK (AHNAK nucleoprotein)
- TPI1 (triosephosphate isomerase 1)
- RPS13 (ribosomal protein S13)
- HLA-E (major histocompatibility complex, class I, E)
- LAPTM4A (lysosomal protein transmembrane 4 alpha)
- SIK3 (SIK family kinase 3)
- CSDE1 (cold shock domain containing E1)
- PPP3CA (protein phosphatase 3 catalytic subunit alpha)
- KMT2E (lysine methyltransferase 2E (inactive))
- TFG (trafficking from ER to golgi regulator)
- AGFG1 (ArfGAP with FG repeats 1)
- SRSF4 (serine and arginine rich splicing factor 4)
- ZBTB1 (zinc finger and BTB domain containing 1)
- TRA2A (transformer 2 alpha homolog)
- LRRFIP2 (LRR binding FLII interacting protein 2)
- TPM1 (tropomyosin 1)
- RPRD1B (regulation of nuclear pre-mRNA domain containing 1B)
- EHBP1 (EH domain binding protein 1)
- RPL18 (ribosomal protein L18)

Decreased expression (100):
- HSP90AA1 (heat shock protein 90 alpha family class A member 1)
- TM4SF1 (transmembrane 4 L six family member 1)
- GRAMD1B (GRAM domain containing 1B)
- MT2A (metallothionein 2A)
- DOCK4 (dedicator of cytokinesis 4)
- ROBO2 (roundabout guidance receptor 2)
- MCL1 (MCL1 apoptosis regulator, BCL2 family member)
- FTH1 (ferritin heavy chain 1)
- TFPI2 (tissue factor pathway inhibitor 2)
- CXCL8 (C-X-C motif chemokine ligand 8)
- PABPC1 (poly(A) binding protein cytoplasmic 1)
- BIRC3 (baculoviral IAP repeat containing 3)
- EGR1 (early growth response 1)
- ITGB1 (integrin subunit beta 1)
- TMSB10 (thymosin beta 10)
- HNRNPA2B1 (heterogeneous nuclear ribonucleoprotein A2/B1)
- PHLDA1 (pleckstrin homology like domain family A member 1)
- GAPDH (glyceraldehyde-3-phosphate dehydrogenase)
- NAV3 (neuron navigator 3)
- PITPNC1 (phosphatidylinositol transfer protein cytoplasmic 1)
- P4HB (prolyl 4-hydroxylase subunit beta)
- ASPH (aspartate beta-hydroxylase)
- FAM107B (family with sequence similarity 107 member B)
- SEMA3C (semaphorin 3C)
- UBC (ubiquitin C)
- USP34 (ubiquitin specific peptidase 34)
- SLC38A1 (solute carrier family 38 member 1)
- AGO2 (argonaute RISC catalytic component 2)
- NRG1 (neuregulin 1)
- LOC112694756 (uncharaterized LOC112694756)
- RPS27A (ribosomal protein S27a)
- HSPA5 (heat shock protein family A (Hsp70) member 5)
- LANCL1 (LanC like glutathione S-transferase 1)
- IMMP2L (inner mitochondrial membrane peptidase subunit 2)
- SRGAP1 (SLIT-ROBO Rho GTPase activating protein 1)
- POLR2A (RNA polymerase II subunit A)
- SFPQ (splicing factor proline and glutamine rich)
- WWOX (WW domain containing oxidoreductase)
- IER3 (immediate early response 3)
- SLC4A7 (solute carrier family 4 member 7)
- BMP6 (bone morphogenetic protein 6)
- RAB7A (RAB7A, member RAS oncogene family)
- POTEF (POTE ankyrin domain family member F)
- ACTN1 (actinin alpha 1)
- PRKDC (protein kinase, DNA-activated, catalytic subunit)
- MAML3 (mastermind like transcriptional coactivator 3)
- ACTG1 (actin gamma 1)
- NHSL1 (NHS like 1)
- SPRED2 (sprouty related EVH1 domain containing 2)
- ITGA2 (integrin subunit alpha 2)
- AREG (amphiregulin)
- ABL2 (ABL proto-oncogene 2, non-receptor tyrosine kinase)
- NEDD4L (NEDD4 like E3 ubiquitin protein ligase)
- RICTOR (RPTOR independent companion of MTOR complex 2)
- PSMD14 (proteasome 26S subunit, non-ATPase 14)
- NOP58 (NOP58 ribonucleoprotein)
- IGF2 (insulin like growth factor 2)
- ENO1 (enolase 1)
- PCBP2 (poly(rC) binding protein 2)
- GLS2 (glutaminase 2)
- FMNL2 (formin like 2)
- ZSWIM6 (zinc finger SWIM-type containing 6)
- BIRC6 (baculoviral IAP repeat containing 6)
- FTL (ferritin light chain)
- VMP1 (vacuole membrane protein 1)
- BRD2 (bromodomain containing 2)
- LRPPRC (leucine rich pentatricopeptide repeat containing)
- PTGS2 (prostaglandin-endoperoxide synthase 2)
- RTN4 (reticulon 4)
- VPS13B (vacuolar protein sorting 13 homolog B)
- PLOD2 (procollagen-lysine,2-oxoglutarate 5-dioxygenase 2)
- UBASH3B (ubiquitin associated and SH3 domain containing B)
- COG5 (component of oligomeric golgi complex 5)
- PFN1 (profilin 1)
- RUNX1 (RUNX family transcription factor 1)
- ZFAND3 (zinc finger AN1-type containing 3)
- ATP11A (ATPase phospholipid transporting 11A)
- GLIS3 (GLIS family zinc finger 3)
- NABP1 (nucleic acid binding protein 1)
- AP2B1 (adaptor related protein complex 2 subunit beta 1)
- YBX1 (Y-box binding protein 1)
- TAF1D (TATA-box binding protein associated factor, RNA polymerase I subunit D)
- MAPK8 (mitogen-activated protein kinase 8)
- ZNF207 (zinc finger protein 207)
- GNAS (GNAS complex locus)
- THSD4 (thrombospondin type 1 domain containing 4)
- UAP1 (UDP-N-acetylglucosamine pyrophosphorylase 1)
- ZEB1 (zinc finger E-box binding homeobox 1)
- SOD2 (superoxide dismutase 2)
- SNX14 (sorting nexin 14)
- ERRFI1 (ERBB receptor feedback inhibitor 1)
- EIF4A1 (eukaryotic translation initiation factor 4A1)
- DYNC1H1 (dynein cytoplasmic 1 heavy chain 1)
- WDR43 (WD repeat domain 43)
- TOP1 (DNA topoisomerase I)
- ETS1 (ETS proto-oncogene 1, transcription factor)
- RPL23 (ribosomal protein L23)
- CMIP (c-Maf inducing protein)
- NBAS (NBAS subunit of NRZ tethering complex)
- MCTP1 (multiple C2 and transmembrane domain containing 1)

Gene set: Adagrasib_NCI-H2030
Adagrasib perturbation in NCI-H2030 cell line (Tahoe Therapeutics)
